# CPC014 VCAP 24H-s1053-10.0

Organism: Homo sapiens
Source: Enrichr library LINCS L1000 Chem Pert
Set type: genes differentially expressed after treatment with a drug or compound
Resource: https://clue.io/

Up-regulated or higher (171):
AASS, ABCC6, ABCC8, ACAA2, ACTB, ADAMTS8, ADAR, ADCYAP1, ADH5, ADRA2A, ADRA2B, AHCYL2, AKIRIN2-AS1, AKR1A1, ALDH1A3, ALOX5AP, ANKRA2, APBB2, APMAP, APOE, ARHGAP19, ARHGAP22, ARHGAP33, ARHGDIA, ARHGEF3,
ASIC2, ATP2A3, ATP5MJ, ATP6V0E1, ATRAID, ATXN2L, AURKA, B9D2, BABAM2, BBIP1, BCAP29, BET1, BMP15, BMP3, BTD, C5, CA5BP1, CACNB2, CACNG4, CACNG5, CALU, CALY, CAPRIN1, CAV1, CCDC144A,
CCKAR, CCND1, CCR1, CD8B, CDKN2A, CEP72, CEP85, CETN1, CFH, CFLAR, CHD5, CHRM5, CILP, CLN8, CRBN, CREBBP, CUL4A, CXCL5, CYP2R1, DDX31, DLGAP2, DNAH6, DNMT3L, DOCK6, DPM2,
DPYSL4, DR1, DYNC1LI2, EDA2R, EDEM3, EHD2, EIF1AX, EIF5A, ELP3, ELSPBP1, ENTREP3, EPS15, ESYT1, ETAA1, ETV2, EXOG, EXT1, FAM131B, FNDC4, FUBP1, GOLGA1, GRIK1, GRM5, H2AX, HAX1,
HBB, HLA-DRA, HNRNPA3, HUS1, ICAM2, IFT81, IGF1R, IL17RB, IL17RC, IL22RA1, IMP4, INHBE, IQGAP1, ISG20L2, ISYNA1, ITGB5, ITGB6, KCNMA1, LDHC, LOXL2, LRFN4, MAPKAPK5, MEIS3P1, MEST, NABP1,
NARS1, NEU2, NOX4, NPEPL1, NPY, NRF1, NRSN2, NRTN, P2RY2, PKP3, POGLUT2, PPFIBP2, PPIA, PPIL2, PPP1R14B, PPP2R5B, PPP2R5D, PRC1, PTPN22, PTPRO, QKI, RAB14, RBCK1, RENBP, RPA1,
RPS16, RREB1, SFI1, SIRT3, SKIC2, SLC30A3, SLCO5A1, SPAG7, TCF12, TMEM230, TMEM97, TNFRSF11B, TPI1, VWA7, WASHC4, WNT7A, WSB1, WSB2, XK, ZC3H7B, ZNF329

Down-regulated or lower (119):
- EAF2 (ELL associated factor 2)
- C19orf53 (chromosome 19 open reading frame 53)
- PSMG1 (proteasome assembly chaperone 1)
- ETNK2 (ethanolamine kinase 2)
- ASGR1 (asialoglycoprotein receptor 1)
- PSME1 (proteasome activator subunit 1)
- TUBB6 (tubulin beta 6 class V)
- CDK2 (cyclin dependent kinase 2)
- HDGFL3 (HDGF like 3)
- DUSP4 (dual specificity phosphatase 4)
- FBN1 (fibrillin 1)
- SPTAN1 (spectrin alpha, non-erythrocytic 1)
- CR2 (complement C3d receptor 2)
- CINP (cyclin dependent kinase 2 interacting protein)
- TMEM259 (transmembrane protein 259)
- CROCC (ciliary rootlet coiled-coil, rootletin)
- EFCAB14 (EF-hand calcium binding domain 14)
- ATOX1 (antioxidant 1 copper chaperone)
- HAUS6 (HAUS augmin like complex subunit 6)
- TIMM17B (translocase of inner mitochondrial membrane 17B)
- ZMYM2 (zinc finger MYM-type containing 2)
- ADGRE5 (adhesion G protein-coupled receptor E5)
- ILRUN (inflammation and lipid regulator with UBA-like and NBR1-like domains)
- NIBAN1 (niban apoptosis regulator 1)
- DEPP1 (DEPP autophagy regulator 1)
- NR4A2 (nuclear receptor subfamily 4 group A member 2)
- ICA1 (islet cell autoantigen 1)
- AGTR2 (angiotensin II receptor type 2)
- CDC25A (cell division cycle 25A)
- CAMKK2 (calcium/calmodulin dependent protein kinase kinase 2)
- GOLPH3L (golgi phosphoprotein 3 like)
- ZNF821 (zinc finger protein 821)
- CAPN2 (calpain 2)
- DOK2 (docking protein 2)
- CNGB1 (cyclic nucleotide gated channel subunit beta 1)
- PIK3R3 (phosphoinositide-3-kinase regulatory subunit 3)
- CTNND1 (catenin delta 1)
- UBE3B (ubiquitin protein ligase E3B)
- PRKACA (protein kinase cAMP-activated catalytic subunit alpha)
- CTTN (cortactin)
- DOT1L (DOT1 like histone lysine methyltransferase)
- ATG4B (autophagy related 4B cysteine peptidase)
- CREBL2 (cAMP responsive element binding protein like 2)
- CDS1 (CDP-diacylglycerol synthase 1)
- ASIC3 (acid sensing ion channel subunit 3)
- FHL1 (four and a half LIM domains 1)
- CNOT4 (CCR4-NOT transcription complex subunit 4)
- ARFGEF1 (ARF guanine nucleotide exchange factor 1)
- APBA2 (amyloid beta precursor protein binding family A member 2)
- FN3K (fructosamine 3 kinase)
- HNRNPL (heterogeneous nuclear ribonucleoprotein L)
- ANKRD36BP2 (ankyrin repeat domain 36B pseudogene 2)
- CYB561D2 (cytochrome b561 family member D2)
- ZNF91 (zinc finger protein 91)
- CYP1A1 (cytochrome P450 family 1 subfamily A member 1)
- EED (embryonic ectoderm development)
- LINC00652 (long independently transcribed non-coding RNA 652)
- BTC (betacellulin)
- ADAMTS6 (ADAM metallopeptidase with thrombospondin type 1 motif 6)
- RFX5 (regulatory factor X5)
- COMMD9 (COMM domain containing 9)
- GPATCH8 (G-patch domain containing 8)
- CASP3 (caspase 3)
- ATP6V0A2 (ATPase H+ transporting V0 subunit a2)
- FBXO11 (F-box protein 11)
- RAB27A (RAB27A, member RAS oncogene family)
- BRD4 (bromodomain containing 4)
- BMP1 (bone morphogenetic protein 1)
- DYRK1A (dual specificity tyrosine phosphorylation regulated kinase 1A)
- GRN (granulin precursor)
- DTNA (dystrobrevin alpha)
- PAK6 (p21 (RAC1) activated kinase 6)
- FETUB (fetuin B)
- ZNF862 (zinc finger protein 862)
- ADGRB1 (adhesion G protein-coupled receptor B1)
- EML3 (EMAP like 3)
- MBNL2 (muscleblind like splicing regulator 2)
- RPL39L (ribosomal protein L39 like)
- GRB14 (growth factor receptor bound protein 14)
- QTMAN (queuosine-tRNA mannosyltransferase)
- ZNF83 (zinc finger protein 83)
- JADE2 (jade family PHD finger 2)
- SRC (SRC proto-oncogene, non-receptor tyrosine kinase)
- GATA3 (GATA binding protein 3)
- CRIPT (CXXC repeat containing interactor of PDZ3 domain)
- ASIC1 (acid sensing ion channel subunit 1)
- ALDH1B1 (aldehyde dehydrogenase 1 family member B1)
- CNOT6 (CCR4-NOT transcription complex subunit 6)
- CDKN1A (cyclin dependent kinase inhibitor 1A)
- ATRN (attractin)
- DNAJC9 (DnaJ heat shock protein family (Hsp40) member C9)
- CRK (CRK proto-oncogene, adaptor protein)
- CD14 (CD14 molecule)
- PLEKHH3 (pleckstrin homology, MyTH4 and FERM domain containing H3)
- ESS2 (ess-2 spliceosome associated protein)
- GLOD4 (glyoxalase domain containing 4)
- RMDN3 (regulator of microtubule dynamics 3)
- FZD7 (frizzled class receptor 7)
- CETN3 (centrin 3)
- MYL9 (myosin light chain 9)
- ACSL3 (acyl-CoA synthetase long chain family member 3)
- ABCF1 (ATP binding cassette subfamily F member 1)
- SLC25A46 (solute carrier family 25 member 46)
- G6PC2 (glucose-6-phosphatase catalytic subunit 2)
- ALDOB (aldolase, fructose-bisphosphate B)
- DCTN1 (dynactin subunit 1)
- DCAF7 (DDB1 and CUL4 associated factor 7)
- DOK1 (docking protein 1)
- SMNDC1 (survival motor neuron domain containing 1)
- HLA-DRA (major histocompatibility complex, class II, DR alpha)
- COL6A1 (collagen type VI alpha 1 chain)
- CABIN1 (calcineurin binding protein 1)
- KDM5A (lysine demethylase 5A)
- FAHD2A (fumarylacetoacetate hydrolase domain containing 2A)
- CNTNAP1 (contactin associated protein 1)
- ADPRM (ADP-ribose/CDP-alcohol diphosphatase, manganese dependent)
- GAD1 (glutamate decarboxylase 1)
- SHB (SH2 domain containing adaptor protein B)
- CMA1 (chymase 1)
